Perturbed factor: NKX2-1 (DataSet_01_66)
Organism: Homo sapiens
Source: KnockTF
Method: differential expression after knockdown or knockout of a transcription factor or cofactor; direction is not given

Most changed genes, in the source's order (500):
RARRES1, S100P, CP, PLA2G10, TCN1, ASS1, DMBT1, GSTA2, SFTPB, MMP7, STAT4, SERPINA3, BCAS1, NKX2-1, HIP1, TSPAN8, SYT17, CDH11, THBD, ALOX5, C4BPA, CALB2, RASSF9, GNE, INPP4B,
TNFRSF6B, NKD2, NAPSA, CLIC3, CCL5, NMU, SESTD1, LMO3, PTAFR, AOAH, THBS1, MMP9, YPEL3, LGALS8, RPIA, H2AX, GINS2, NEIL3, ENO2, CYP24A1, E2F2, XDH, POLD1, NECTIN3, RDH10,
F3, IRAK2, PIK3IP1, CEND1, GSTA1, H1-2, GHDC, BBX, LMAN2, SERPINA5, SLC47A2, CD38, EDEM1, H2BC5, MAN2B2, GBP2, PCDH20, S100A9, MT1X, KLK6, KRTAP4-3, SERPINB4, PDGFRL, HOPX, TIAM1,
TYROBP, BPIFB2, BIRC3, N4BP3, STARD10, ARHGEF15, DNAH2, LSM7, SPINK1, TMEM53, FOSL1, RIMS3, MOB3B, PLCG2, PGM2L1, TLR1, KCNE1, NDE1, KRT15, MIGA2, KCNK6, AXIN2, BCO1, HMGCS2, CCN3,
HOXD9, PTGES, ACOX2, CEMIP, PRODH, KRT20, SORBS2, CHRNB2, SNAI3, CDCA7, RAB40B, TENT4B, GPR3, GALNT10, ATOH8, ASXL3, RPPH1, ARID3A, THRSP, NKX6-2, SPINK2, PSD2, SLC43A1, PRPF40A, CA2,
PCMTD1, PLEKHA6, MARK4, ALDH3B1, PPFIA2, PLEKHA5, DDC, BPNT1, PPM1H, YKT6, GPR156, CPNE4, ARHGAP23, MMP11, HHLA2, TNFSF8, HNRNPA3P1, TMEM45B, CCL2, TOX3, FGFBP1, GINS3, MRGPRE, CD82, DYNC2I2,
ANXA10, DHRS9, OLIG3, IRX4, H2AC6, RSPRY1, CHAC2, ZBTB43, AP1M2, TMEM144, FANCC, LOC647979, QPRT, EGR1, ABLIM3, SLC1A3, SCAF1, RNASEL, OR2T3, ARHGEF2, PRSS2, XRRA1, HTATIP2, KCTD20, CAMTA2,
ILDR1, ZNF462, SYTL4, PLCD1, SNORD56, WDR81, KRTDAP, ART3, ADHFE1, COA4, APOH, GABARAPL1, RAD51AP2, ISYNA1, GRM5, PDZD7, SOX21, MKI67, BLZF1, TUBB3, CAPS, ARL6IP6, BGLAP, NBPF10, KRT16,
AVPR2, PSPN, SOWAHD, IGFBP6, CUL3, CCKAR, MOK, CALCB, PCDHA5, PPIC, DGKG, CCDC89, ADCY7, XRCC5, RPP14, CRB2, SLC12A2, DNM1, HES4, TMC4, SLC5A8, MAP3K8, IER5L, ERRFI1, FOXQ1,
IL32, TMPRSS4, KLKB1, KATNB1, ABHD14B, MCM5, HMGB3, PLAT, H4C5, USP31, CXCL8, RNF138, LOC723972, PNPLA2, CTSB, C3, VSIG1, TTC3, ZNF827, SERPINB3, PRKCG, EID1, VGLL1, CC2D2A, SCNN1B,
ADRA1B, ALPL, GDPD3, MUC16, TNFSF10, TP53I3, SFRP1, CHSY1, LGALS3, MFAP4, GPRIN1, GBP4, WDR97, ZNF281, SLC35B3, SHPK, ZNF148, TMIE, RNASE4, MED9, SGCG, TTL, STXBP1, MXD4, NTN4,
EPS8, SLC39A5, SFN, ESRRG, LOC153684, IFIT2, PTPRF, POLI, ZBTB21, LITAF, CBLB, PRSS12, PRSS8, PLEKHA1, CDCA3, PHLDA2, PLD1, AADAC, DEFB136, CDH17, ZNF574, TSPAN31, RC3H1, LYL1, PPAN-P2RY11,
VMO1, AARS2, PIK3R5, MCEE, BCYRN1, B4GALT6, RPA4, KRTAP1-3, CCL16, UBE2T, ZSCAN4, DAAM2, SLC4A1, FGL1, DOHH, REEP5, PRKAA2, LAMB1, CTDSPL, FLAD1, MCM7, PUSL1, FOXM1, CMTM3, SZT2,
ACSL3, EXPH5, NUPR1, RTP3, SREBF2, ZKSCAN1, MAOA, TAGLN2, H2BC4, ZBTB47, KLRF1, RAB26, MUC13, MYO1F, NMNAT1, MRPL37, FAM114A1, SFT2D3, GATA6, AKAP6, H3C4, HCN1, TMEM200A, LPCAT1, TCEA1,
FBXL22, LAMA5, PSMG3, TMEM207, GALM, PCDHGA12, PHACTR2, CPEB3, SBDS, CCL20, SACK1E, HIRIP3, MDFI, FCGR1A, PIK3C2A, MBD3, ANKRD35, VAX1, DTWD2, KCNK15, NEB, SEMA3C, LMCD1, IFI44, HBP1,
MYO18A, MAMDC4, TMEM87B, PAQR7, FLOT1, LAGE3, SERINC2, SLC6A19, ATOSA, KIF13B, TOM1, SNRPF, GATA5, SLC35E2A, PSG3, DPT, LOC392232, NEU3, CDC7, STEAP4, NOSTRIN, NAGS, MAGOH, SSBP2, IFRD2,
OR10K2, PLP2, ZNF467, MMP24, HSPA6, LOC442421, SEC24A, SI, TEX264, RIOK3, AHSG, CNFN, KRT81, PTPRN2, ADRB2, POP7, VASN, LRP10, IKBKG, CAMK2N1, NR0B2, UHRF1, SHANK2, TMEM156, PLXNB2,
SNORD48, ANPEP, PCYOX1, SEC31A, OMG, ZNF418, ADAMTS16, SPNS3, CYP4F3, IQCK, NPC2, TNR, LRATD1, NAALAD2, ELOF1, MAFB, DNM3, MAP3K9, ATP9A, CGN, OLFML2A, ANKRD9, PIF1, GCGR, SYT1,
IER5, TKTL2, ACAA2, CIDEB, FZR1, ODAM, BNIP3, FABP6, FBF1, CHRNA6, NUP210, MIPEP, BPIFA1, LMBRD1, IL10, CFB, PRSS23, RSPH3, MALAT1, RASGRF2, SLC38A2, LRRC8B, GUCY2F, TEX101, SLC22A4,
SYMPK, OSBPL7, TAGLN, TEAD1, TLE2, SLC17A2, MFSD11, DNAAF19, SCEL, HSPG2, CLN6, CHRNE, ATP4A, CSF2, PPP1R14B, MAP3K10, CNTNAP1, SMG6, NIPA1, TRIB3, GUCY1A1, PIM2, RETNLB, ZFP14, IGF2R
